# TECPR2

Organism: Homo sapiens
Source: Harmonizome dataset CM4AI KOLF21J CRISPRi Gene Perturbation Atlas
Set type: gene perturbation
Association: gene-gene perturbation associations by differential expression of gene A following perturbation of gene B
Measurement: gene expression by RNA-seq

tectonin beta-propeller repeat containing 2.  (NCBI Entrez Gene Database, 9895)

Increased expression (266):
KIFAP3, SWSAP1, DERL3, PXMP4, POU2F3, GPRASP2, ZNF777, CHRNA9, RELT, SMOX, COX6B2, KCND3, DAND5, FAN1, CD53, CLVS1, LRATD1, RASSF1, MUC4, ZNF319, NCMAP, KIFC3, PRH1, DYDC2, LGALS8,
PDE6G, TNNI1, FAM167B, CYB561D1, CRB1, FOXA2, C1orf53, AKR7L, COLEC10, ADAMTS5, SCGN, CCM2L, ZEB2, SLC26A7, CYP2A13, PPARGC1A, CNTNAP4, ECEL1, GSTM2, USP50, KIAA2012, SYNDIG1L, MEIKIN, LRRC61, SLC43A2,
MMP26, DIO2, TSHZ1, ASNS, HBEGF, FAM221B, BRINP3, BRINP2, CCL5, CCL2, COL8A1, GDNF, FBXO4, GABRA4, ASPA, WLS, HCRTR2, REN, SLC39A5, TIE1, C19orf85, USP2, YIPF7, OPRM1, CLDN16,
SIM1, GSG1L, PAPOLB, PROC, SMTNL2, RIPOR1, ATP4A, TNFRSF11B, ZNF70, NECTIN4, SPDYE12, TMEM238L, FYB2, JHY, ATP5MGL, SPACDR, PHETA2, GBA1, DNAI7, LORICRIN, TSPOAP1, DYNAP, ZNF688, MAP1LC3C, IFIT1,
PCDHA1, CAPN11, ISM2, NCAN, PLCXD3, WEE2, ZNF853, COL7A1, CRYAB, TRIM68, SLC22A25, TLR5, ASIC4, GDF7, TIMD4, ABHD15, C7orf57, TACR2, OPLAH, TBX6, RUNX3, TIFA, RSPH14, SOX7, RHAG,
POU3F2, ZFP69, MAOB, VSTM4, ABCB1, PRSS51, ILDR1, CNBD2, GABRE, RIPPLY2, JPH2, MAN2B2, ZNF547, ZNF534, NKX6-2, SLC22A31, NTN5, ZNF750, BCORL1, POTEJ, A3GALT2, RINL, HCK, JSRP1, WFDC8,
FRAT1, TMEM139, C2CD4C, CLEC4G, PSKH2, TRIM58, CER1, KCNS1, ZSCAN1, UPK1B, TCEA3, ERICH6, SLC14A2, NLRC5, ACCSL, CLDN34, ZCCHC18, FIBIN, SMIM1, EPHB3, MSRB3, ICAM5, UNC5A, CEND1, PRCD,
SP140L, PCDHAC1, IL17B, KLHL20, PLA2G7, ALDH1A2, FAT4, CCDC178, DLEC1, PLA2G10, DGKG, BTBD18, DHRS2, DHRS9, TWIST1, ZPBP, TMEM215, GPRC5A, GPR149, ABCD1, REEP6, REEP1, ZNF416, ABLIM2, SLC51B,
SLC51A, ZBED6, PSMA8, ADM2, SPDYE2B, PPP1R36, PADI1, TGM1, OTOGL, KCNA3, TMPRSS15, SLAIN2, RAP1GAP2, ANXA2, PIK3AP1, MAP7D2, AMIGO2, PPP2R2C, THAP4, PRKAG1, MNS1, MLPH, RILPL2, MARCHF2, SENP8,
QPCTL, TFPI2, RPN1, ATOSB, FOXO3B, CACNG5, SPIN1, STOX2, TGFB1I1, PTGR1, EZH2, CKAP5, RNPEP, ADO, CCR5AS, EFCAB10, INTS4, DPH5, NOP58, UST, HID1, PDE6B, SELENOF, EEIG1, STX8,
FMNL2, RRS1, KLHDC3, NRL, SEMA6C, PACC1, NHSL3, ETS2, MT1H, PSMA3, HIGD1A, KCTD14, BBS7, MED24, PCF11, COL27A1

Decreased expression (162):
MOB2, GHRL, RASIP1, SPINK8, CP, ADORA2B, IL12RB2, CPNE9, MYBL1, PRRX2, IL13RA1, ZNF473, FN3K, CORT, ACVR1C, MRM1, RAB39A, PNCK, PCDH9, PAOX, CDC50B, MST1, CD4, NPAS2, SAP25,
TMEM221, DPPA5, TNNT2, CD163L1, CRB2, STAC3, TMPRSS9, SH2D2A, YAE1, STUM, PIERCE1, NTMT2, TEX46, ZNF723, SPDYE16, CLDN15, JUNB, ZMAT1, RHOBTB2, GLYCTK, CLGN, DEPTOR, HLA-DRA, HAP1, FAM162B,
H2BC4, TSPAN15, SMIM13, NFATC1, IL15, MYLK3, CHMP4C, WIF1, CCDC172, FAM163A, DSC3, SYNM, CEACAM19, C2orf15, MATN3, DOCK8, SCN11A, ZNF415, CPEB2, SLC25A19, KCTD13, KIF26A, KAT7, ELP4, CLMP,
CYB5D1, CALCB, RMDN3, ACSF2, SHISA6, TRPM4, CASKIN2, NEURL4, TRAPPC2L, LONRF1, SAMTOR, EPPK1, TAP2, HELZ2, PRXL2B, PCK2, TIMMDC1, MYRFL, HASPIN, SLC60A1, TPRA1, KPNA5, SULF2, MGST1, NADSYN1,
MTDH, NTHL1, KMT5A, FKRP, RPS16, AKAP12, SLC39A3, C1orf226, PIM2, SNRPD1, H4C5, ANKMY1, C19orf47, TNFAIP1, MAP3K11, WDR47, MYO9B, PHF11, C16orf46, NUDT16L1, LCK, PGPEP1, SOS2, EEF2K, TXLNA,
TOB2, LOXL1, CDH23, VPS50, REX1BD, SNAPC4, REEP2, SNRNP35, SPRY4, TESC, PGRMC1, GABBR1, NRG3, ANKRD13C, ZNF625, PNMA1, COPS2, ZKSCAN1, TRRAP, MINDY1, BEND6, CDH24, SUMO4, GADD45B, DNAI4,
SELENOW, SOCS2, USE1, RPL19, UBL5, GPR19, SEMA3F, DCBLD1, IK, SETX, SOX12, GLRX5
